ESRRA knockdown 96h A375
Homo sapiens, Enrichr library L1000 Kinase and GPCR Perturbations

Set type: genes differentially expressed after knockdown, knockout, mutation or overexpression of the named gene
Resource: https://clue.io/

Up-regulated or higher (300):
AANAT, ADAM17, AGAP2, AGTR2, AKAP1, ALAS1, ALPI, ANP32A-IT1, ARHGEF11, ARHGEF38, ARHGEF7, ARPC2, ASH1L, ATAD5, ATF7IP, AVPR1A, AVPR1B, B3GALT5, BCAS4, BMP8A, BRSK2, BTG4, C22orf31, C5AR2, CALU,
CAPN6, CCDC88C, CCIN, CD37, CDC25A, CDK13, CDK5R1, CDKL5, CDON, CDX4, CDYL, CHAT, CHD7, CHRNA4, CHRNA6, CHRNB3, CHRND, CHRNE, CHST5, CLCN5, CMA1, COX8A, CPLANE2, CYP2R1, CYSLTR1,
DBF4B, DCAF1, DCAF13, DESI2, DKKL1, DLG1, DNAAF8, DNAH2, DNAJA4, DNAJC3, DOC2B, DRD2, DTX3, EFNA4, EGFR, EHMT1, EIF2B2, EIF4EBP1, EPHA7, EPHB1, ERC1, ERCC4, ERICH1, ESR2, ETV2,
ETV3, FAM86C1P, FBXW10B, FCGR1A, FGFR4, FLJ13224, FLJ21369, FOXD3, FOXE3, FOXN1, G6PC2, GABPB1, GABRA4, GARNL3, GCM1, GH2, GHR, GIGYF2, GJA9, GON4L, GPR32, GPR68, GRID2, GRK4, H2BC15,
H4C7, HCRTR1, HHLA1, HIC1, HIPK3, HOXD3, HSPA6, ICMT, IFNA8, IKBKE, ITGA9, ITGB3, ITIH5, ITSN2, JAK3, JPH2, KANK1, KAZN, KCMF1, KCNE1, KCNIP2, KCNK13, KDM4D, KIR3DL1, KISS1,
KRT84, KRTAP1-3, LDHB, LGALSL, LINC00260, LIPE, LMTK1, LOC100134713, LOC100287483, LOC57399, LPAR4, LRRC3, LRRN2, LZTS1, MAP2K7, MAP7, MAPK8, MBL1P, MBTD1, MINDY2, MOS, MPIG6B, MSTN, MSX2, MTAP,
MTMR10, MUC3B, MYH15, MYO7A, NCAM1, NCKIPSD, NEU2, NEU3, NF2, NFE2L2, NFKB1, NFYC, NHERF4, NPPC, NR2E3, NRDE2, NTN3, OCM2, OMP, OR2J3, OR7A10, OSBPL10, OVOL1, OXT, P2RX3,
PAX3, PAX8, PCNX1, PDCD1LG2, PGK2, PIK3R4, PITPNM3, PIWIL2, PLA2G2F, PLA2R1, PLAC1, PLD1, PODXL2, POU3F1, PPP1R37, PRDM10, PRDM8, PRKAG2, PRKCA, PRKG1, PRND, PRSS50, PSG3, PSG6, PSG9,
PSORS1C1, PTGS2, PTPN12, PTPN14, PTPRJ, PVT1, RAB30, RAB6A, RAB7A, RALB, RAPSN, RASA3, RASAL2, RASSF8, RBM26, RIC3, RIF1, RNFT1, RPA4, RPL35A, RPLP2, RPN1, RPS6, RUNX2, RXFP3,
S100A6, SDHD, SEC14L3, SEC24D, SEMA4F, SH2D3C, SIM1, SIRT3, SKIL, SLC13A1, SLC25A42, SLC2A4, SLC35E1, SLC35F6, SLC5A3, SLC6A6, SLC7A4, SLC8B1, SOX14, SPAG9, SPATA31F2P, ST8SIA2, STRN, STX6, SYF2,
SYNE2, TACR2, TAPT1, TBC1D22B, TECTA, TEP1, TEX28, TFB2M, TFG, TGFA, TGFBR1, TIAM1, TMCO1, TMPRSS15, TNFRSF4, TNN, TNP2, TOLLIP, TREX2, TRPC6, TSKS, TTC22, TULP1, TWF2, UBA6,
UBR4, USP2, USP29, UTP25, VDR, VENTXP1, VIM, VLDLR, VPS37B, VPS53, WARS2, WNT11, XCR1, ZC3H7B, ZFP36, ZKSCAN4, ZNF205-AS1, ZNF280A, ZNF355P, ZNF391, ZNF480, ZNF549, ZNF589, ZNF771, ZNF81

Down-regulated or lower (300):
ETV7, LIMS3, MPC2, MASP2, GAST, TAS2R14, APCS, BCKDHB, ANXA7, IL3RA, OR7C1, ADAM22, H2BC3, KCTD2, LOC100130331, ZSCAN2, RIPPLY3, SLC35A1, PREX2, ELAVL2, UCP3, RPS28, UBE2L3, DNAJB12, CFAP74,
MCMBP, HS3ST3B1, OR2B2, CFAP70, USP22, SLC25A14, LOC100130741, S1PR2, TXNRD2, ATP5MC2, GP2, PSMF1, ARHGAP33, ZNF613, MAGEB4, FAM3A, KIAA0408, BAZ2A, MMUT, CEP192, SMIM2, HTR1E, H2AC4, SLC6A2, TCL6,
LOC100506571, TBCD, ATF7, CDADC1, MAGEA8, CT62, SPAM1, RPS29, RPL30, CTDSPL, OR5I1, DNAJC16, FAM90A1, DGCR5, LOC80054, CYP2A7P1, GRIN2B, CYLC1, CACTIN, HR, EEF1A1, FEV, RAB26, CIITA, RPL10,
GABARAPL3, NTRK3, ZNF839, SMAD9, CFAP44, OR1F2P, RPL7A, PPP3CB, KCNA2, ADGRB3, ADAM5, BAZ1B, DPH5, RPS18, H4C4, TMLHE, METTL4, ATP2B2, HDAC6, DOP1A, SLC25A17, SHLD2, CFAP410, MAGEB3, TMEM187,
TRAV8-3, GCNT4, DDX46, ADCYAP1R1, GCGR, GLOD4, PPIA, DTNB, TPSD1, OPRM1, KIF2C, FAM182B, ARL3, GAS8-AS1, GRIP2, WFDC8, LINC00474, ENTPD5, CYP2B6, LOC100131298, NR2E1, USP5, CLBA1, APC2, ELAVL4,
RPS10, CNGA1, EXOSC7, NUP85, NDUFA5, COLEC10, RPS14, RPAP1, PSMC2, ACSM1, RSU1, NECTIN1, ITPKC, SERPINA10, CUL2, CDH20, TRMU, WDR62, NRDC, CHRD, HTR6, TSPAN6, PHAF1, UBE2L6, BMP10,
ACTL7B, TCEA2, RPS23, ADAM18, TRIM48, AGFG2, RPL32, GPS1, USP21, RPL13A, TOP3A, ZNF484, TM9SF3, RUVBL1, ACSBG1, NDUFAF5, TAS2R7, CHRNA2, PSME3IP1, LMX1B, USP49, TBX6, CBFA2T2, ZFP64, TMEM109,
SLC25A30, MAT1A, ITIH1, ZNF221, H2BC13, HOXB3, KLHDC3, DGCR11, ACTR6, BRS3, HAO1, ADCY2, CCL16, NPY2R, AFF2, KLHL22, CRKL, KIAA0319, ENTPD6, TAFAZZIN, APBA1, TARBP2, ENOX2, GRM2, CBY1,
LMAN2, YJU2B, FDFT1, CCDC9, SMG6, TMEM161A, ZNF335, POU3F2, ZNF276, PACC1, SIVA1, SLCO5A1, SNX17, EPN1, PURG, RPS12, MKRN3, RPS3A, SUZ12, TPT1, ZNF76, METTL2B, KCND3, UBOX5, MPDZ,
DLGAP2, KALRN, F9, PRO2012, ANKRD26, TMEM143, UBE2D2, EBNA1BP2, RPS4X, ARID3B, EPHA3, PPIL2, SULT4A1, SLC9A3, ARMCX4, RPL27, BAHCC1, C13ORF41, ERI3, SLC10A1, IFT22, GALNT1, SPATA6L, CTIF, RARS2,
NUDCD3, BTBD2, PURA, MTERF1, ADAM20, SOX2, PON1, DLGAP1, FKBP6, ZSWIM1, GAN, SH2B1, CAMK2G, LOC400084, ID2B, IFNA5, THNSL1, PTCH2, FAM149B1, ZNF324B, FLJ11710, TRIM52, IFNA6, B4GALT7, OR7E24,
CHMP1A, OR1G1, CEP250, MYCBP, HEXA-AS1, TRMT1, ALDH6A1, TPGS2, ACBD4, WRNIP1, IFNW1, MRNIP, ACLY, SCAND2P, OR2J2, KRT38, CROCCP3, ACVR1B, TMEM222, COMT, RPL41, KYAT1, THTPA, FASLG, SLC35H1
